Set: SYK DRUGINHIBITION HUMAN GSE43510 SAMPLE 2020
Species: Homo sapiens
Database: KEA3, kinase perturbations GEO library
Content: genes that change after a single kinase is perturbed (GEO study)

Genes (298):
ST8SIA4, CDC25A, C12orf75, LINC00158, TXK, DENND1B, PGGT1B, SCNN1G, MYO1G, MPEG1, ZNF257, CHEK1, MAPK13, NAPSB, SLC16A6, LACC1, TUBB2B, FAM107B, GCNT1, CTU2, TMEM255A, TMEM38B, CCR6, IRAG2, PRICKLE1,
C8orf33, SETBP1, LINC02909, TMC8, DTX4, UBE2J1, HSPA9, DNAJC10, LINC00487, SLC15A2, CCDC86, DUS3L, CPEB4, HOMER3, ZNF165, LYAR, ITGB7, BTLA, TMEM138, NOP16, SRGN, ZNF239, SGK1, SERPINI1, RHOBTB2,
KIF3B, TNFRSF17, SLAMF1, QPCT, POLR3K, TRMT10A, FCRLA, PSMB9, BID, DOK3, SLC20A2, LTA, HMCES, LYSMD2, PLEK, HPSE, SLCO4A1, SLC31A1, MIMS1, VPREB3, HHEX, NCEH1, HEMK2, TUBG1, CALR,
MAP4K3, ZNF891, TTC9, HLA-DOB, MRTO4, EGR1, ZFP69B, CUX2, CORO1A, CD48, CMTM8, FANCB, PKHD1L1, CMAHP, TSR1, SYNGR2, GFM1, EMP3, ABHD6, C1D, RPP25, MAP2K6, COQ2, GPR65, MRPS18C,
LRRK2, UGT2B17, GMDS, SLC7A7, PNOC, GSTO1, BCL2A1, VEGFA, WDR4, DNAJC3, MIR155HG, RGS16, BAG3, STXBP5, SLC16A14, GPR18, MEST, SEC24A, ATP10D, WWC3, BOLA3, JAZF1, IPO11, SERPINA9, SLC25A16,
NLRP4, ALG10, INPP5F, PIR, ABHD5, RGS18, PLSCR1, DDIT4, DUSP5, MAGOHB, SPINK2, PDP2, NAPSA, RPL7L1, TCEAL9, CCDC138, ZNF318, PPP3R1, TMEM185B, LHFPL6, CMPK2, SIT1, FCGR2B, TMEM163, SYNC,
UNC13B, FCRLB, MANF, PRDM10, UBXN8, GALNT3, WDHD1, SLC38A5, LYPD6B, PTPRCAP, PNO1, ITGAL, ZNRF2, SNRPA1, FARSB, RALGPS2, PGAM5, CORO1C, RAC2, TLR10, SDF2L1, ASPH, NEK6, DFFB, TLR4,
EAF2, DDN, NMI, TNF, RRP15, GSR, TLR1, MGLL, IL40, CA8, STK17B, HELLS, PARM1, WNT10A, PPARGC1B, IPO4, SLC7A11, PTK2, HIVEP3, ZPBP2, PRKCD, TFRC, ITGA4, SRFBP1, ZNF442,
AHR, AMIGO2, RPL27A, CHCHD10, PSMB8, CPNE5, KBTBD8, PDSS1, PHF19, PDE9A, BPNT1, LCP1, ATP1A1, IDH3A, SLC25A43, STOM, LMO2, HVCN1, LACTB2, CD72, CRELD2, HSPA5, KCNK12, ZNF814, ZNF485,
PTPN6, NUP160, PSMA8, TACC1, HSD17B6, ERP44, HSPA4L, LCOR, CASP7, SPRED1, UTP14A, IRAK1BP1, CREM, EGR2, ZNF117, ZNF296, C1orf220, NCBP1, CELF2, TIMM8A, ASZ1, KCNJ2, GTF2F2, CLSPN, GM2A,
LRRCC1, TCEAL4, EGR3, GPR82, FAM81A, C2orf76, OXNAD1, RFESD, ZNRF3, RGS13, PHACTR1, TMEM64, ARHGEF3, IFI30, SPRYD7, COL24A1, UPP1, UTP20, UTP15, KMO, CCDC110, CAMP, BCAT1, CDC6, MLLT11,
CD22, KIF16B, LRRN3, HPDL, MACC1, ID1, DLAT, TNFSF9, TUBB2A, DENND5B, XYLT1, PDIA3, CLTRN, DUSP2, WNT2, CD180, LCK, TMCC3, ACY3, CDC42EP3, NDUFAF4, CCNE2, GRK5
